Volasertib_NCI-H596
Homo sapiens, Harmonizome dataset Tahoe Therapeutics Tahoe 100M Perturbation Atlas

Volasertib perturbation in NCI-H596 cell line (Tahoe Therapeutics)

Set type: drug perturbation
Association: gene-drug perturbation associations by differential expression of gene following drug perturbation
Measurement: gene expression by RNA-seq

Increased expression (58):
CDH13 FN1 PDE3A AKAP12 DIAPH2 SBF2 EFNA5 DST AGAP1 LMO7 PITPNC1 KCNMA1 SMYD3 FER ASPH PTK2 IMMP2L EXT1 PABPC1 MBD5 ACTN4 SIPA1L1 PRELID2 TNS3 ZFAND3
LIMCH1 PRKCE TRIO PKM UBC HERC4 RUNX1 JMJD1C ARID2 ZNF292 RPL12 BTBD9 RPL23 CD2AP DTNA ITCH YWHAZ TPT1 KIAA1217 CORO1C ARHGAP21 ITGB1 ZBTB20 KMT2E DIP2B
PDPK1 FMNL2 NUP58 CCNI ELL2 GPC6 RPL37 CFAP251

Decreased expression (56):
GAPDH ERO1A SERPINE1 PTMA PLOD2 NAMPT RAP1B HSP90AB1 KANSL1 RORA FNDC3B NDRG1 IGF2 RPS6 PCCA HSP90AA1 VIM ANKRD11 ANXA2 HSPA5 UBA6 SDK1 RPS27A LDHA SLC2A3
PRRC2C DSCAM FTL HIVEP2 IGF2BP2 ZNF638 USP32 BIRC6 FNIP1 FLNB TMSB10 WAC RBMS3 RLF PRKG1 GBE1 MMAB ACTG1 ERBIN RTN4 RPS3 SPATS2L NAP1L1 PGK1 PARD3
KCMF1 BABAM2 HDAC9 NF1 HSP90B1 PPP6R3
